Gene list: BRD-A36630025_-666_RMGI_6.0_h_0.35_um
Species: Homo sapiens
Database: Harmonizome dataset LINCS L1000 CMAP Signatures of Differentially Expressed Genes for Small Molecules
Set type: small molecule perturbation
Association: gene-small molecule associations by differential expression of gene following small molecule perturbation
Measurement: gene expression by L1000 assay

Increased expression (101):
- CDKN1A (cyclin dependent kinase inhibitor 1A)
- PBX3 (PBX homeobox 3)
- GATA3 (GATA binding protein 3)
- TMEM158 (transmembrane protein 158)
- LGALS3 (galectin 3)
- LAMP2 (lysosome associated membrane protein 2)
- ANPEP (alanyl aminopeptidase, membrane)
- CHI3L1 (chitinase 3 like 1)
- CPE (carboxypeptidase E)
- LGMN (legumain)
- GSDMB (gasdermin B)
- DBI (diazepam binding inhibitor, acyl-CoA binding protein)
- CXCL2 (C-X-C motif chemokine ligand 2)
- FOSB (FosB proto-oncogene, AP-1 transcription factor subunit)
- APOC2 (apolipoprotein C2)
- ZNF331 (zinc finger protein 331)
- TRPS1 (transcriptional repressor GATA binding 1)
- ZDHHC11 (zDHHC palmitoyltransferase 11)
- CXCL9 (C-X-C motif chemokine ligand 9)
- CXADR (CXADR cell adhesion molecule)
- GADD45B (growth arrest and DNA damage inducible beta)
- SCD (stearoyl-CoA desaturase)
- MXRA5 (matrix remodeling associated 5)
- IGFBP5 (insulin like growth factor binding protein 5)
- EGR2 (early growth response 2)
- IER5 (immediate early response 5)
- SULF1 (sulfatase 1)
- PAH (phenylalanine hydroxylase)
- POLR2K (RNA polymerase II, I and III subunit K)
- POSTN (periostin)
- CD52 (CD52 molecule)
- PIEZO1 (piezo type mechanosensitive ion channel component 1 (Er blood group))
- ALB (albumin)
- SYNM (synemin)
- ALDOB (aldolase, fructose-bisphosphate B)
- MARCKSL1 (MARCKS like 1)
- ALG13 (ALG13 UDP-N-acetylglucosaminyltransferase subunit)
- PTGER3 (prostaglandin E receptor 3)
- NUAK1 (NUAK family kinase 1)
- ZFPM2 (zinc finger protein, FOG family member 2)
- MAFF (MAF bZIP transcription factor F)
- CCL8 (C-C motif chemokine ligand 8)
- CFB (complement factor B)
- CD40 (CD40 molecule)
- 1060P11.3
- CPB1 (carboxypeptidase B1)
- DNAJB4 (DnaJ heat shock protein family (Hsp40) member B4)
- EGR3 (early growth response 3)
- CAV1 (caveolin 1)
- PEG10 (paternally expressed 10)
- CYP1B1 (cytochrome P450 family 1 subfamily B member 1)
- RUNX1T1 (RUNX1 partner transcriptional co-repressor 1)
- COL3A1 (collagen type III alpha 1 chain)
- EIF5A (eukaryotic translation initiation factor 5A)
- SLC25A4 (solute carrier family 25 member 4)
- SLC39A6 (solute carrier family 39 member 6)
- PDE4B (phosphodiesterase 4B)
- FLNA (filamin A)
- SLC2A3 (solute carrier family 2 member 3)
- AZGP1 (alpha-2-glycoprotein 1, zinc-binding)
- GNAS (GNAS complex locus)
- COL11A1 (collagen type XI alpha 1 chain)
- OLFM4 (olfactomedin 4)
- ADCY1 (adenylate cyclase 1)
- BEX4 (brain expressed X-linked 4)
- ITPR1 (inositol 1,4,5-trisphosphate receptor type 1)
- EFEMP1 (EGF-like fibulin extracellular matrix protein 1)
- EGF (epidermal growth factor)
- FBP1 (fructose-bisphosphatase 1)
- GAA (alpha glucosidase)
- GPNMB (glycoprotein nmb)
- XIST (X inactive specific transcript)
- HLA-DQA1 (major histocompatibility complex, class II, DQ alpha 1)
- BTG2 (BTG anti-proliferation factor 2)
- GATA2 (GATA binding protein 2)
- ZNF304 (zinc finger protein 304)
- COX7A1 (cytochrome c oxidase subunit 7A1)
- MMP12 (matrix metallopeptidase 12)
- TPP1 (tripeptidyl peptidase 1)
- CADPS2 (calcium dependent secretion activator 2)
- GULP1 (GULP PTB domain containing engulfment adaptor 1)
- NR4A2 (nuclear receptor subfamily 4 group A member 2)
- LY96 (lymphocyte antigen 96)
- CYP27B1 (cytochrome P450 family 27 subfamily B member 1)
- KLF10 (KLF transcription factor 10)
- CRYBG1 (crystallin beta-gamma domain containing 1)
- DSG2 (desmoglein 2)
- GPR37 (G protein-coupled receptor 37)
- PMAIP1 (phorbol-12-myristate-13-acetate-induced protein 1)
- PPP1R3C (protein phosphatase 1 regulatory subunit 3C)
- PDLIM3 (PDZ and LIM domain 3)
- ABHD6 (abhydrolase domain containing 6, acylglycerol lipase)
- CCNA1 (cyclin A1)
- CCL4 (C-C motif chemokine ligand 4)
- HNMT (histamine N-methyltransferase)
- ATF3 (activating transcription factor 3)
- TBC1D9 (TBC1 domain family member 9)
- TMSB15A (thymosin beta 15A)
- ORM1 (orosomucoid 1)
- TF (transferrin)
- CSTA (cystatin A)

Decreased expression (66):
MAP7, MUC5B, KRAS, FCGBP, TLE1, TIMP3, OPTN, FBXO11, AKR1C3, MICALL1, LAMP5, PAX8, CLIC4, PDHX, TOP2A, ITPR3, TMEM47, SMAD3, PRKCA, FOXO1, ALOX5AP, TGFBI, AKAP13, SLPI, IGF2BP2,
CDC20, SLC16A3, MYH10, AKR1C2, IL6R, MYO10, HMOX1, RBMS1, TNFRSF21, TMEM100, VCAN, RPS4Y1, JMJD6, ASCC3, CCNA2, PFKP, IGHD, SPTBN1, IKZF1, KLF6, EIF1AY, KDM5D, EPS8, TGFBR2, LSR,
ACOT9, TLE4, BMP2, DERA, PWP1, GALNT14, CDH6, MMP10, SORL1, EGFR, TCF4, ITGA6, AKAP12, DDX3Y, AUTS2, FOXJ3
